Organism: Homo sapiens
Source: Enrichr library LINCS L1000 Chem Pert
Set type: genes differentially expressed after treatment with a drug or compound
Resource: https://clue.io/

Up-regulated or higher (95):
ABCC1, AFF1, AKAP8, ANGPT1, ATF7IP, BBX, BRD4, CA12, CALCA, CAMK2N1, CAPN6, CAST, CCNG1, CDK19, CGA, COBL, COL2A1, CRABP1, CRK, CRYAB, CXCL13, CYB5R2, DAPK1, DLK1, DPP4,
DUSP14, EGFL6, EGFR, EIF4B, EPS8L2, FCGRT, FGG, FTH1, FXR1, GABARAPL1, GABRP, GATA3, GLG1, GOLGA8A, GPC3, GPNMB, HMOX1, HSPA1A, HSPA4L, HSPA8, HSPD1, HSPH1, IL6ST, ITPR3, KLHL24,
LTF, LY75, MAOB, MAPK13, MIA, MME, MSMB, MYB, NDRG1, NEFH, NFIL3, P4HA2, PAGE4, PDZK1, PEG3, PENK, PLBD1, PROM1, PRUNE1, PTN, RAB11FIP1, RAPGEF2, RARRES1, RBM47, RETREG1,
RFX5, RPL22, SCGB1A1, SECISBP2L, SELENOP, SERPINA3, SNHG32, SPINT2, SRSF5, ST13, STAT6, STK26, TBL1X, TENT5A, TNFAIP6, TSPAN13, TSPYL5, TTC39A, TWF1, UBE2H

Down-regulated or lower (76):
- TK1 (thymidine kinase 1)
- BAMBI (BMP and activin membrane bound inhibitor)
- PXMP2 (peroxisomal membrane protein 2)
- MCUB (mitochondrial calcium uniporter dominant negative subunit beta)
- CEMIP (cell migration inducing hyaluronidase 1)
- IFI27 (interferon alpha inducible protein 27)
- CDCA4 (cell division cycle associated 4)
- EXOSC4 (exosome component 4)
- EPHA2 (EPH receptor A2)
- AP2S1 (adaptor related protein complex 2 subunit sigma 1)
- FOSL1 (FOS like 1, AP-1 transcription factor subunit)
- PLAU (plasminogen activator, urokinase)
- HAT1 (histone acetyltransferase 1)
- BHLHE40 (basic helix-loop-helix family member e40)
- UBR7 (ubiquitin protein ligase E3 component n-recognin 7)
- PRIM1 (DNA primase subunit 1)
- SDC1 (syndecan 1)
- DUSP6 (dual specificity phosphatase 6)
- RFC5 (replication factor C subunit 5)
- RGS1 (regulator of G protein signaling 1)
- FGF2 (fibroblast growth factor 2)
- IER2 (immediate early response 2)
- SCGB2A1 (secretoglobin family 2A member 1)
- SLC20A1 (solute carrier family 20 member 1)
- LOC100505650
- TNFRSF12A (TNF receptor superfamily member 12A)
- IGKC (immunoglobulin kappa constant)
- PHLDA2 (pleckstrin homology like domain family A member 2)
- STX1A (syntaxin 1A)
- AKAP12 (A-kinase anchoring protein 12)
- LMCD1 (LIM and cysteine rich domains 1)
- SERPINE2 (serpin family E member 2)
- RPA3 (replication protein A3)
- PTPRD (protein tyrosine phosphatase receptor type D)
- IFITM2 (interferon induced transmembrane protein 2)
- DHRS2 (dehydrogenase/reductase 2)
- MMD (monocyte to macrophage differentiation associated)
- POLR2L (RNA polymerase II, I and III subunit L)
- SERPINE1 (serpin family E member 1)
- THBS2 (thrombospondin 2)
- GLIPR1 (GLI pathogenesis related 1)
- CFH (complement factor H)
- PTGS2 (prostaglandin-endoperoxide synthase 2)
- PRKCA (protein kinase C alpha)
- WSB2 (WD repeat and SOCS box containing 2)
- THBS1 (thrombospondin 1)
- RNASEH2A (ribonuclease H2 subunit A)
- ID1 (inhibitor of DNA binding 1)
- IER3 (immediate early response 3)
- WNT5A (Wnt family member 5A)
- ALDH1A3 (aldehyde dehydrogenase 1 family member A3)
- PTPN12 (protein tyrosine phosphatase non-receptor type 12)
- ETV1 (ETS variant transcription factor 1)
- ANKRD10 (ankyrin repeat domain 10)
- AMIGO2 (adhesion molecule with Ig like domain 2)
- CLTB (clathrin light chain B)
- MCM5 (minichromosome maintenance complex component 5)
- CD47 (CD47 molecule)
- GRIA2 (glutamate ionotropic receptor AMPA type subunit 2)
- AMDHD2 (amidohydrolase domain containing 2)
- TGFBI (transforming growth factor beta induced)
- MYBL2 (MYB proto-oncogene like 2)
- DCXR (dicarbonyl and L-xylulose reductase)
- PHLDA1 (pleckstrin homology like domain family A member 1)
- KYNU (kynureninase)
- PEA15 (proliferation and apoptosis adaptor protein 15)
- METRN (meteorin, glial cell differentiation regulator)
- CXCL12 (C-X-C motif chemokine ligand 12)
- TMEM160 (transmembrane protein 160)
- SPRY2 (sprouty RTK signaling antagonist 2)
- CRIP2 (cysteine rich protein 2)
- BRCA1 (BRCA1 DNA repair associated)
- SPRED2 (sprouty related EVH1 domain containing 2)
- PDGFRA (platelet derived growth factor receptor alpha)
- THBD (thrombomodulin)
- IGL (immunoglobulin lambda locus)

Gene list: LJP006 A549 24H-geldanamycin-1.11
